zoxazolamine-6290
Homo sapiens, Harmonizome dataset CMAP Signatures of Differentially Expressed Genes for Small Molecules

Set type: small molecule perturbation
Association: gene-small molecule associations by differential expression of gene following small molecule perturbation
Measurement: gene expression by microarray

Increased expression (99):
- ADGRF5 (adhesion G protein-coupled receptor F5)
- AGO4 (argonaute RISC component 4)
- ALDH3B1 (aldehyde dehydrogenase 3 family member B1)
- APOM (apolipoprotein M)
- ARHGEF11 (Rho guanine nucleotide exchange factor 11)
- ARSB (arylsulfatase B)
- ATP2C2 (ATPase secretory pathway Ca2+ transporting 2)
- BTBD8 (BTB domain containing 8)
- BUB1 (BUB1 mitotic checkpoint serine/threonine kinase)
- CACNB1 (calcium voltage-gated channel auxiliary subunit beta 1)
- CALCR (calcitonin receptor)
- CDC25A (cell division cycle 25A)
- CDC42 (cell division cycle 42)
- CDHR5 (cadherin related family member 5)
- CEP295 (centrosomal protein 295)
- CLDN11 (claudin 11)
- COQ7 (coenzyme Q7, hydroxylase)
- CRYBG2 (crystallin beta-gamma domain containing 2)
- CYP2W1 (cytochrome P450 family 2 subfamily W member 1)
- DMTN (dematin actin binding protein)
- DMWD (DM1 locus, WD repeat containing)
- DRD2 (dopamine receptor D2)
- DTX2P1-UPK3BP1-PMS2P11 (DTX2P1-UPK3BP1-PMS2P11 readthrough, transcribed pseudogene)
- EFNA3 (ephrin A3)
- EGFR (epidermal growth factor receptor)
- EML3 (EMAP like 3)
- EPHB1 (EPH receptor B1)
- ERF (ETS2 repressor factor)
- ERP44 (endoplasmic reticulum protein 44)
- EXOSC2 (exosome component 2)
- FLJ11292
- GCGR (glucagon receptor)
- GGA2 (golgi associated, gamma adaptin ear containing, ARF binding protein 2)
- GGT1 (gamma-glutamyltransferase 1)
- GPR17 (G protein-coupled receptor 17)
- GRIP2 (glutamate receptor interacting protein 2)
- GRM1 (glutamate metabotropic receptor 1)
- H1-4 (H1.4 linker histone, cluster member)
- HCN4 (hyperpolarization activated cyclic nucleotide gated potassium channel 4)
- HOXB5 (homeobox B5)
- HSF2 (heat shock transcription factor 2)
- KCNS1 (potassium voltage-gated channel modifier subfamily S member 1)
- KMT5A (lysine methyltransferase 5A)
- LAT2 (linker for activation of T cells family member 2)
- LDLRAD4 (low density lipoprotein receptor class A domain containing 4)
- LEF1 (lymphoid enhancer binding factor 1)
- LMF1 (lipase maturation factor 1)
- LMNA (lamin A/C)
- LTC4S (leukotriene C4 synthase)
- MAPK8IP3 (mitogen-activated protein kinase 8 interacting protein 3)
- ME3 (malic enzyme 3)
- MED28 (mediator complex subunit 28)
- METTL25B (methyltransferase like 25B)
- MSLN (mesothelin)
- MSX2 (msh homeobox 2)
- MTRF1L (mitochondrial translation release factor 1 like)
- MVB12B (multivesicular body subunit 12B)
- NCAPH2 (non-SMC condensin II complex subunit H2)
- NPEPL1 (aminopeptidase like 1)
- PACC1 (proton activated chloride channel 1)
- PADI1 (peptidyl arginine deiminase 1)
- PHLDB1 (pleckstrin homology like domain family B member 1)
- PLCB3 (phospholipase C beta 3)
- PLXNC1 (plexin C1)
- PP14571
- PRSS16 (serine protease 16)
- RAB33A (RAB33A, member RAS oncogene family)
- RAB3A (RAB3A, member RAS oncogene family)
- RANGAP1 (Ran GTPase activating protein 1)
- RARG (retinoic acid receptor gamma)
- RECQL5 (RecQ like helicase 5)
- RPH3A (rabphilin 3A)
- RPP25 (ribonuclease P/MRP subunit p25)
- RRAGD (Ras related GTP binding D)
- RRBP1 (ribosome binding protein 1)
- RRP12 (ribosomal RNA processing 12 homolog)
- SLC16A7 (solute carrier family 16 member 7)
- SLC25A28 (solute carrier family 25 member 28)
- SLC37A1 (solute carrier family 37 member 1)
- SOS2 (SOS Ras/Rho guanine nucleotide exchange factor 2)
- SRGAP3 (SLIT-ROBO Rho GTPase activating protein 3)
- SS18 (SS18 subunit of BAF chromatin remodeling complex)
- ST6GALNAC4 (ST6 N-acetylgalactosaminide alpha-2,6-sialyltransferase 4)
- STON1 (stonin 1)
- SUN2 (Sad1 and UNC84 domain containing 2)
- TBXA2R (thromboxane A2 receptor)
- TFDP3 (transcription factor Dp family member 3)
- TLR4 (toll like receptor 4)
- TNK1 (tyrosine kinase non receptor 1)
- TRMO (tRNA methyltransferase O)
- TSC22D2 (TSC22 domain family member 2)
- USP19 (ubiquitin specific peptidase 19)
- VEZT (vezatin, adherens junctions transmembrane protein)
- WAS (WASP actin nucleation promoting factor)
- WTAP (WT1 associated protein)
- ZFP36L1 (ZFP36 like 1 zinc finger CCCH-type)
- ZMIZ2 (zinc finger MIZ-type containing 2)
- ZNF556 (zinc finger protein 556)
- ZNF771 (zinc finger protein 771)

Decreased expression (99):
- ABTB2 (ankyrin repeat and BTB domain containing 2)
- ALDOC (aldolase, fructose-bisphosphate C)
- ALPK1 (alpha kinase 1)
- CDC45 (cell division cycle 45)
- CENPC (centromere protein C)
- CLCN2 (chloride voltage-gated channel 2)
- CTSK (cathepsin K)
- DCAF13 (DDB1 and CUL4 associated factor 13)
- DCAF4 (DDB1 and CUL4 associated factor 4)
- DCLRE1A (DNA cross-link repair 1A)
- DDX54 (DEAD-box helicase 54)
- DDX60 (DExD/H-box helicase 60)
- DHX35 (DEAH-box helicase 35)
- EAF2 (ELL associated factor 2)
- EGF (epidermal growth factor)
- EOGT (EGF domain specific O-linked N-acetylglucosamine transferase)
- EPPK1 (epiplakin 1)
- ETV4 (ETS variant transcription factor 4)
- FER (FER tyrosine kinase)
- FKBPL (FKBP prolyl isomerase like)
- FZD3 (frizzled class receptor 3)
- GABPA (GA binding protein transcription factor subunit alpha)
- GNG4 (G protein subunit gamma 4)
- GPALPP1 (GPALPP motifs containing 1)
- GTF2F2 (general transcription factor IIF subunit 2)
- GUCY1A1 (guanylate cyclase 1 soluble subunit alpha 1)
- GUSBP3 (GUSB pseudogene 3)
- H3C8 (H3 clustered histone 8)
- HARS2 (histidyl-tRNA synthetase 2, mitochondrial)
- HIVEP3 (HIVEP zinc finger 3)
- HMOX1 (heme oxygenase 1)
- HOXA4 (homeobox A4)
- HYAL3 (hyaluronidase 3)
- IL4R (interleukin 4 receptor)
- IL7R (interleukin 7 receptor)
- IRF1 (interferon regulatory factor 1)
- IRF6 (interferon regulatory factor 6)
- LOC202181
- MANSC1 (MANSC domain containing 1)
- MAPK12 (mitogen-activated protein kinase 12)
- MLF2 (myeloid leukemia factor 2)
- MOGS (mannosyl-oligosaccharide glucosidase)
- MYO19 (myosin XIX)
- NDE1 (nudE neurodevelopment protein 1)
- NMRK1 (nicotinamide riboside kinase 1)
- NPM3 (nucleophosmin/nucleoplasmin 3)
- NR1H3 (nuclear receptor subfamily 1 group H member 3)
- NUDT13 (nudix hydrolase 13)
- OBI1 (ORC ubiquitin ligase 1)
- PACS1 (phosphofurin acidic cluster sorting protein 1)
- PACSIN2 (protein kinase C and casein kinase substrate in neurons 2)
- PAM16 (presequence translocase associated motor 16)
- PAQR4 (progestin and adipoQ receptor family member 4)
- PARPBP (PARP1 binding protein)
- PDK1 (pyruvate dehydrogenase kinase 1)
- PDLIM2 (PDZ and LIM domain 2)
- PGGT1B (protein geranylgeranyltransferase type I subunit beta)
- PLEKHO2 (pleckstrin homology domain containing O2)
- POR (cytochrome p450 oxidoreductase)
- PPT2 (palmitoyl-protein thioesterase 2)
- PRAME (PRAME nuclear receptor transcriptional regulator)
- PRPF38B (pre-mRNA processing factor 38B)
- PRPH (peripherin)
- PRR7 (proline rich 7, synaptic)
- PSKH1 (protein serine kinase H1)
- PYCR3 (pyrroline-5-carboxylate reductase 3)
- QTRT1 (queuine tRNA-ribosyltransferase catalytic subunit 1)
- RASA2 (RAS p21 protein activator 2)
- RNF31 (ring finger protein 31)
- RPL23AP32 (ribosomal protein L23a pseudogene 32)
- RPS6KA1 (ribosomal protein S6 kinase A1)
- SCAI (suppressor of cancer cell invasion)
- SCAMP4 (secretory carrier membrane protein 4)
- SCN1B (sodium voltage-gated channel beta subunit 1)
- SETD6 (SET domain containing 6, protein lysine methyltransferase)
- SH3TC2 (SH3 domain and tetratricopeptide repeats 2)
- SLC25A15 (solute carrier family 25 member 15)
- SMG1 (SMG1 nonsense mediated mRNA decay associated PI3K related kinase)
- SND1-IT1 (SND1 intronic transcript 1)
- SNX24 (sorting nexin 24)
- SOAT1 (sterol O-acyltransferase 1)
- TAF12 (TATA-box binding protein associated factor 12)
- TBP (TATA-box binding protein)
- TLN1 (talin 1)
- TOR4A (torsin family 4 member A)
- TPRA1 (transmembrane protein adipocyte associated 1)
- TRMT1L (tRNA methyltransferase 1L)
- TUBA3C (tubulin alpha 3c)
- UBXN6 (UBX domain protein 6)
- USP27X (ubiquitin specific peptidase 27 X-linked)
- VSIG10 (V-set and immunoglobulin domain containing 10)
- WDR19 (WD repeat domain 19)
- WDR5B (WD repeat domain 5B)
- ZDHHC18 (zDHHC palmitoyltransferase 18)
- ZFP36 (ZFP36 zinc finger CCCH-type)
- ZNF204P (zinc finger protein 204, pseudogene)
- ZNF324 (zinc finger protein 324)
- ZNF426 (zinc finger protein 426)
- ZNF571 (zinc finger protein 571)
